CPC013 HT29 6H-BRD-K93215584-10.0
Homo sapiens, Enrichr library LINCS L1000 Chem Pert

Set type: genes differentially expressed after treatment with a drug or compound
Resource: https://clue.io/

Up-regulated or higher (52):
- ABCA5 (ATP binding cassette subfamily A member 5)
- ADH5 (alcohol dehydrogenase 5 (class III), chi polypeptide)
- AKR1B1 (aldo-keto reductase family 1 member B)
- AKR1C2 (aldo-keto reductase family 1 member C2)
- APOE (apolipoprotein E)
- ARRB2 (arrestin beta 2)
- ATP11B (ATPase phospholipid transporting 11B (putative))
- ATP2A3 (ATPase sarcoplasmic/endoplasmic reticulum Ca2+ transporting 3)
- BATF (basic leucine zipper ATF-like transcription factor)
- BTBD2 (BTB domain containing 2)
- CACYBP (calcyclin binding protein)
- CASP10 (caspase 10)
- CBLL1 (Cbl proto-oncogene like 1)
- CCDC91 (coiled-coil domain containing 91)
- CCL25 (C-C motif chemokine ligand 25)
- CCR9 (C-C motif chemokine receptor 9)
- CDHR1 (cadherin related family member 1)
- CDKL1 (cyclin dependent kinase like 1)
- CENPS (centromere protein S)
- CEP76 (centrosomal protein 76)
- CFHR4 (complement factor H related 4)
- COL1A1 (collagen type I alpha 1 chain)
- CRISP1 (cysteine rich secretory protein 1)
- DCAF10 (DDB1 and CUL4 associated factor 10)
- DLEC1 (DLEC1 cilia and flagella associated protein)
- DNMT3L (DNA methyltransferase 3 like)
- DSG2 (desmoglein 2)
- EPOR (erythropoietin receptor)
- ERLIN1 (ER lipid raft associated 1)
- ESR1 (estrogen receptor 1)
- EZH1 (enhancer of zeste 1 polycomb repressive complex 2 subunit)
- FAM149B1 (family with sequence similarity 149 member B1)
- FSCN1 (fascin actin-bundling protein 1)
- GRID2 (glutamate ionotropic receptor delta type subunit 2)
- GULP1 (GULP PTB domain containing engulfment adaptor 1)
- GZMA (granzyme A)
- HLTF (helicase like transcription factor)
- HNF4G (hepatocyte nuclear factor 4 gamma)
- JPT2 (Jupiter microtubule associated homolog 2)
- MAIP1 (matrix AAA peptidase interacting protein 1)
- MNAT1 (MNAT1 component of CDK activating kinase)
- NOTCH1 (notch receptor 1)
- POLE2 (DNA polymerase epsilon 2, accessory subunit)
- PRKAG2 (protein kinase AMP-activated non-catalytic subunit gamma 2)
- PUDP (pseudouridine 5'-phosphatase)
- RAC2 (Rac family small GTPase 2)
- SH3BP5 (SH3 domain binding protein 5)
- SORBS3 (sorbin and SH3 domain containing 3)
- SSBP2 (single stranded DNA binding protein 2)
- STAT1 (signal transducer and activator of transcription 1)
- SYK (spleen associated tyrosine kinase)
- TRIM13 (tripartite motif containing 13)

Down-regulated or lower (9):
- AURKA (aurora kinase A)
- GATA3 (GATA binding protein 3)
- IPO7 (importin 7)
- ITCH (itchy E3 ubiquitin protein ligase)
- KRT31 (keratin 31)
- MTCL1 (microtubule crosslinking factor 1)
- NR4A3 (nuclear receptor subfamily 4 group A member 3)
- SYNRG (synergin gamma)
- TRMO (tRNA methyltransferase O)
